Organism: Homo sapiens
Source: Harmonizome dataset Tahoe Therapeutics Tahoe 100M Perturbation Atlas
Set type: drug perturbation
Association: gene-drug perturbation associations by differential expression of gene following drug perturbation
Measurement: gene expression by RNA-seq

Increased expression (100):
ERO1A, TXNRD1, FAM13A, SOD2, NGLY1, CES1, LAMC2, SPAG9, ARRDC3, CYP24A1, MKI67, PHLDA1, NAMPT, JMJD1C, NDRG1, ZNF638, UBA6, ANO6, PABPC1, LAMA4, ZC3H11A, MCL1, PTGS2, USP34, FTH1,
ATP13A3, UBE2D3, ERRFI1, SLTM, LANCL2, CAMTA1, ELL2, TSC22D2, RASA2, OGA, RBPJ, MYH9, GCLC, PTPN12, PPFIA1, TMF1, AGO2, SMG1, UBC, SUCO, CYLD, RICTOR, SAMD4A, BLZF1, CLTC,
KDM2A, RNF149, ZFC3H1, GSK3B, PCBP2, MSN, TBC1D22A, YWHAZ, SRP54, MYO1B, ITPR2, ANXA5, CANX, CSNK1A1, FNIP1, MGAT5, GOLGB1, HUWE1, MAP4K4, ITGA2, PGK1, RUNX1, PUM2, WDR45B, PPP1R15B,
GPATCH2L, PTEN, P4HA1, MAP3K20, MARK3, COPA, OFD1, BLTP1, ITSN2, RPS6KA3, VPS13B, TNIP1, ETS1, LAMB3, KANSL1, BIRC2, CDCP1, GIGYF2, EP300, FGD6, YTHDC1, ITGB1, VEZT, KDM5A, SEC31A

Decreased expression (100):
EGFR, TMSB10, PTPRM, TPT1, THSD4, PTMA, RPS3, ASPH, INTS6, RPLP1, FTL, RPL37A, RPL35A, PDE4D, RPS25, HSP90B1, HSP90AA1, EGR1, RPS24, ANXA2, ACTG1, RPS6, GAPDH, EFNA5, RPL34,
RPS12, RPS8, S100A10, PKM, CAV1, PDLIM5, CST3, RPL31, RNF213, KRT7, RPL12, ZSWIM6, SHANK2, AGAP1, RPL19, HSPA5, RPS27A, ARIH1, RPS17, RPL37, LPP, CCND1, AHNAK, RPL36, HERC4,
RPLP2, CUX1, HOMER1, MCTP1, LGALS12, PHLDB2, TNS3, SP100, RPL30, MAML3, RPS29, RPS27, RPS19, CATSPERB, RPS14, IFI6, NR4A1, S100P, ABCC3, GRAMD1B, CCSER1, GPRC5A, LMO7, ATP1B3, SLC7A11,
PRKCA, SEC61G, NCOA7, RACK1, RPL11, RPL8, LIMCH1, RPL23, GNB1, CEACAM6, RPS16, HLA-B, KRT18, AP1S3, B2M, CD55, RPL9, RPL36A, CMIP, RIMS2, NSUN6, RPS13, GNAS, RAD51B, FNDC3B

Set: Artemether_NCI-H1573
Artemether perturbation in NCI-H1573 cell line (Tahoe Therapeutics)
